Gene list: Mifepristone_NCI-H23
Species: Homo sapiens
Database: Harmonizome dataset Tahoe Therapeutics Tahoe 100M Perturbation Atlas
Description: Mifepristone perturbation in NCI-H23 cell line (Tahoe Therapeutics)
Set type: drug perturbation
Association: gene-drug perturbation associations by differential expression of gene following drug perturbation
Measurement: gene expression by RNA-seq

Increased expression (100):
HSP90AB1 NPM1 EEF2 CSDE1 PABPC1 PTMA ENO1 PCBP2 POTEF RPS3 TPM3 YBX1 HSP90AA1 DNAJC5 EIF4A1 HSPD1 RPL3 HNRNPA1 MYL6 EIF4B SET ERRFI1 RPS12 RPL23 RPL37A
VIM BNIP3 RPL4 ACTG1 HNRNPU SNRNP200 LDHA ADAR MCL1 EIF3A ANP32E DYNC1H1 HSPA9 SYNCRIP HSP90B1 TLN1 TPI1 RPS27 EEF1A1 RPL37 MYH9 TOP2A SYNE2 AHNAK SRRM2
SFPQ RPS4X RPL12 EIF5AL1 RPS8 RPS27A PDIA6 LDHB KRT18 ANP32B CCT4 CENPF GPX4 RPS17 HSPA8 EIF4G2 HDGF RPS7 RPL5 FBL SRSF5 BZW1 RPL27 PGK1 NACA
NFE2L1 POLR2B PA2G4 RRM2 PTMS TMSB10 RAD51B SSB DDX39B SF3B2 TOP2B RACK1 CALR IPO7 RPLP1 PKM CKAP5 RPL13A DLGAP5 MKI67 RPL11 RPL26 HTATSF1 DSPP MSH6

Decreased expression (100):
- GAPDH (glyceraldehyde-3-phosphate dehydrogenase)
- TFPI2 (tissue factor pathway inhibitor 2)
- OSMR (oncostatin M receptor)
- YBX3 (Y-box binding protein 3)
- HERC4 (HECT and RLD domain containing E3 ubiquitin protein ligase 4)
- NF1 (neurofibromin 1)
- THSD4 (thrombospondin type 1 domain containing 4)
- TXNRD1 (thioredoxin reductase 1)
- SMURF2 (SMAD specific E3 ubiquitin protein ligase 2)
- AKAP12 (A-kinase anchoring protein 12)
- PHLDB2 (pleckstrin homology like domain family B member 2)
- ZFAND3 (zinc finger AN1-type containing 3)
- EGR1 (early growth response 1)
- TM4SF1 (transmembrane 4 L six family member 1)
- KPNA4 (karyopherin subunit alpha 4)
- TAS2R14 (taste 2 receptor member 14)
- NABP1 (nucleic acid binding protein 1)
- MTHFD1L (methylenetetrahydrofolate dehydrogenase (NADP+ dependent) 1 like)
- FBXO11 (F-box protein 11)
- EML4 (EMAP like 4)
- SLC2A3 (solute carrier family 2 member 3)
- TRIO (trio Rho guanine nucleotide exchange factor)
- PITPNC1 (phosphatidylinositol transfer protein cytoplasmic 1)
- EIF4G3 (eukaryotic translation initiation factor 4 gamma 3)
- ASH1L (ASH1 like histone lysine methyltransferase)
- WSB1 (WD repeat and SOCS box containing 1)
- EXT1 (exostosin glycosyltransferase 1)
- ELL2 (elongation factor for RNA polymerase II 2)
- RICTOR (RPTOR independent companion of MTOR complex 2)
- IMMP2L (inner mitochondrial membrane peptidase subunit 2)
- STC1 (stanniocalcin 1)
- ITPR2 (inositol 1,4,5-trisphosphate receptor type 2)
- RAB7A (RAB7A, member RAS oncogene family)
- IER3 (immediate early response 3)
- HMGA2 (high mobility group AT-hook 2)
- GNB1 (G protein subunit beta 1)
- BPTF (bromodomain PHD finger transcription factor)
- FUS (FUS DNA/RNA binding protein)
- CDK17 (cyclin dependent kinase 17)
- EGFR (epidermal growth factor receptor)
- ANO6 (anoctamin 6)
- ATF6 (activating transcription factor 6)
- PTK2 (protein tyrosine kinase 2)
- NFE2L2 (NFE2 like bZIP transcription factor 2)
- WNT2B (Wnt family member 2B)
- HLA-B (major histocompatibility complex, class I, B)
- USP34 (ubiquitin specific peptidase 34)
- BMAL2 (basic helix-loop-helix ARNT like 2)
- ATP11A (ATPase phospholipid transporting 11A)
- SCD (stearoyl-CoA desaturase)
- CRK (CRK proto-oncogene, adaptor protein)
- VCL (vinculin)
- SLC38A2 (solute carrier family 38 member 2)
- AP2B1 (adaptor related protein complex 2 subunit beta 1)
- RPS15 (ribosomal protein S15)
- ERO1A (endoplasmic reticulum oxidoreductase 1 alpha)
- RIMS2 (regulating synaptic membrane exocytosis 2)
- NCOA7 (nuclear receptor coactivator 7)
- ASAP1 (ArfGAP with SH3 domain, ankyrin repeat and PH domain 1)
- SPAG9 (sperm associated antigen 9)
- LARP4B (La ribonucleoprotein 4B)
- ACTR2 (actin related protein 2)
- AFF3 (ALF transcription elongation factor 3)
- RAB10 (RAB10, member RAS oncogene family)
- ARPC2 (actin related protein 2/3 complex subunit 2)
- NIPBL (NIPBL cohesin loading factor)
- PARP14 (poly(ADP-ribose) polymerase family member 14)
- CMSS1 (cms1 ribosomal small subunit homolog)
- IGF2 (insulin like growth factor 2)
- STK4 (serine/threonine kinase 4)
- NBEAL1 (neurobeachin like 1)
- IGF1R (insulin like growth factor 1 receptor)
- ARID2 (AT-rich interaction domain 2)
- ARMH4 (armadillo like helical domain containing 4)
- ATG7 (autophagy related 7)
- CCND2 (cyclin D2)
- PRH1 (proline rich protein HaeIII subfamily 1)
- CCND1 (cyclin D1)
- KLF7 (KLF transcription factor 7)
- ITGA2 (integrin subunit alpha 2)
- PLSCR1 (phospholipid scramblase 1)
- SETD5 (SET domain containing 5)
- SENP6 (SUMO specific peptidase 6)
- GPATCH8 (G-patch domain containing 8)
- ZNF638 (zinc finger protein 638)
- RPL38 (ribosomal protein L38)
- RAP1B (RAP1B, member of RAS oncogene family)
- E2F3 (E2F transcription factor 3)
- CLTC (clathrin heavy chain)
- TAOK1 (TAO kinase 1)
- PPP6R3 (protein phosphatase 6 regulatory subunit 3)
- ZSWIM6 (zinc finger SWIM-type containing 6)
- DNAH14 (dynein axonemal heavy chain 14)
- BIRC6 (baculoviral IAP repeat containing 6)
- HIVEP2 (HIVEP zinc finger 2)
- SLC4A7 (solute carrier family 4 member 7)
- IFI6 (interferon alpha inducible protein 6)
- AGO3 (argonaute RISC catalytic component 3)
- LRCH3 (leucine rich repeats and calponin homology domain containing 3)
- DENND5B (DENN domain containing 5B)
